Set: MAP2K1 CPC013 A549 24H:BRD-K49865102-001-01-9:10
Species: Homo sapiens
Database: KEA3, L1000FWD kinase drug targets library
Content: genes that change under drugs that target the kinase (L1000)

Genes (426):
STOM, AFF1, SIK1, KLF6, CCND1, SORBS3, BSDC1, JPT1, RND3, PAN2, CD200, ATP8A1, MAGED2, MAOA, EFNA1, SFRP1, CDS2, ABAT, ECT2, TIPIN, NT5E, GALNT11, NEBL, SEMA3A, WDR3,
CD59, TJP2, FAM3C, FPR1, ASCL1, CES1, DUSP6, SORBS2, HMG20B, PRKAR2B, NOC3L, ZYX, HBB, SRSF7, CHAC1, IER3, ESRP1, ATG3, ATP2B4, TGFBR3, ATP5MC2, CPVL, IGF1R, ABHD4, FAM13A,
TSPAN4, PSMB8, TOP1, MED24, TMEM158, RPL31, DCN, IGKC, PLPP3, MRTO4, SLC35F2, DUSP4, SYNPO, MMP12, P2RY13, ZBTB20, GPNMB, ACTN1, LILRB2, DNAJB2, NR2F1, PHKA1, ENOPH1, SORD, MAN1A1,
CKB, KLF4, TFF3, GABRP, C1S, AGR2, SFRP4, TSKU, ORC6, PHLDA2, ETV1, SLC16A1, RNF128, S100A12, NBPF10, EVI2A, NPEPL1, NEFH, IL7R, SLIT2, RALBP1, HNRNPD, DUSP3, PSMC3IP, PUF60,
SPRED2, FAH, EFEMP1, TRA2B, GSN, ITPR1, CLDN10, PCNA, GLUL, GEM, AREG, R3HDM2, AMACR, KLK11, DSCC1, SRC, TGM2, MSMB, HOXA5, EXOSC8, DPYSL3, ATP2B1, AHR, PRSS2, SPARC,
TNFSF10, AGAP1, RGS1, RXRA, IFI27, HMOX1, ADORA2B, MSN, IL1R2, UGDH, PDCD4, BTG2, ALDH4A1, JUNB, CLC, NRP1, ASS1, PBXIP1, DNM1L, EREG, ITGB6, DUOX2, PPT1, ABCC1, TSPAN5,
ZNF185, FOLR1, SH3BGRL, SLC20A1, ALDH5A1, FASN, SCARB1, COL4A2, IVNS1ABP, CYP1A1, TTC39A, P2RX5, STK26, PDLIM1, FKBP1B, MX1, KIFAP3, SET, EFS, SFN, VCAM1, MMP8, PDZRN3, SPAG16, PPP2R3C,
GABRA2, NTS, ARHGAP29, VWA5A, GTSE1, SPRY2, PRR16, PDZK1IP1, ITPR2, IL32, EMP1, PIH1D1, PPAT, DBI, PARP2, RALGDS, OFD1, PCDH9, SDC2, PFKM, ATP9A, TDO2, SAT1, DAZAP2, PAH,
C3, TFRC, TNC, MAOB, PHGDH, GABARAPL1, SLC12A7, CYB5A, TSPYL4, HGD, EDNRB, NDRG1, UBQLN2, FEZ2, PNP, STC1, CEP57, NLRP2, FABP4, PRSS3, CD99, TFAP2B, CHST2, GREM1, TRIM22,
LGALS1, AKR1C3, STUB1, BBX, CCL19, HLA-B, IPO13, SOD2, CDC25A, REG1A, SERPINB9, RASSF2, PIEZO1, FCGR2A, BST2, FEZ1, CXCL12, FZD5, HNRNPH1, SLC1A1, IGL, BHMT2, TWIST1, TRAPPC4, PCTP,
TMT1A, STAT6, CHI3L1, TRIM29, CALD1, ABLIM1, LTBP3, ST3GAL5, PLAGL1, PKP2, GNG11, RABGAP1L, NCK1, PTPRG, KIF5C, OPLAH, GPX2, LAPTM5, DMXL2, NAV3, FSTL1, CORO1A, NFATC3, SELE, POLR1G,
LEF1, ESR1, UCHL1, GSTP1, AK4, CHL1, MLPH, PTPRF, EFHD1, ITGA5, MAMLD1, COL8A2, STAT1, MMP14, SPDEF, TXNL4B, COL4A6, ALDOA, SPINK1, EPS8L2, HPCAL1, NES, HSPA6, ETV5, PHACTR2,
SST, AKR1B10, GSTA1, MTHFD2, SPOCK1, SPRY1, LMO3, FCN1, MGAM, HLA-C, ACSM3, MYH10, F11R, MSLN, IGFBP7, PFAS, SHCBP1, SLC39A8, RNASE4, FAP, CRYAB, AKR1C2, MMP9, HNRNPH3, WDR1,
HAL, PMP22, RAB9A, PRSS21, FN1, TAGLN2, FLNB, MTSS1, MYBPC1, QPRT, LPAR1, EXO1, COX7A1, CAMK2N1, PCSK1, AP2S1, PHLDA1, SEPTIN9, ANG, STMN2, ENPP2, EPHA3, FADS2, TMEM47, DHRS7,
TGFB1I1, LRP8, ADCY1, CD55, GATA3, TP53TG1, DLD, CD163, MFAP2, MYH9, CXCL8, DCBLD2, SCGB1A1, GPD1L, GADD45B, ODC1, DMBT1, PAEP, MGST3, RFC5, SLC27A3, DNAJB1, SQOR, HPGD, MT1F,
MAFB, IGFBP5, AKR1C1, RAB4A, DDAH1, IKZF1, AGT, NPY, PALLD, CXCL1, LTBP2, JAK1, DKK1, IFRD2, SPAG5, CDC6, SRM, TRIB2, COBLL1, IRF6, CCND2, SNX10, GALNT1, CGA, ABCB6,
IFRD1, FOSL1, RETREG3, RFC2, RGS2, ZSCAN31, CTBP2, SMAD3, MS4A4A, GALNT14, COL4A5, LYPD1, SERPINE1, VGLL4, CRIP1, AHNAK, PLK2, DNAJC6, DMXL1, PIR, HLA-G, POLE2, COL4A1, NHERF1, ISG15,
NDRG2
